MOK knockdown 96h PC3
Homo sapiens, Enrichr library L1000 Kinase and GPCR Perturbations

Set type: genes differentially expressed after knockdown, knockout, mutation or overexpression of the named gene
Resource: https://clue.io/

Up-regulated or higher (300):
FER1L4, CBFA2T2, CDADC1, CADM4, PROZ, GPRASP3, PRKG1, CACNB4, ACR, PPIP5K1, SOCS7, USP2, LINC02249, ELAC1, AMACR, RPL24, MAGI2, RBM34, ATXN8OS, NPVF, TRPC7, RAB6B, TEX15, TUBG2, PURG,
CAMK4, RPS20, TIGD6, CEACAM21, RYK, SCNN1B, PHKG2, ZNF318, TCAF1, LHCGR, ADGRG3, PKD1, CSNK1E, PYHIN1, IFT52, RPS2P45, MAP2K5, FOXA2, VAMP2, PTK2B, IRF3, EDEM2, KIAA1661, DHX35, NBR2,
LFNG, GLOD4, CRHR2, ZNF221, SARDH, NSUN7, MEGF8, TJAP1, DPY19L1P1, POU6F2, NDUFA2, ZXDB, SNX13, ZNF177, ACBD4, NIPAL3, MAPKAPK5-AS1, IQCH, PUF60, DYNC2LI1, DAPK2, SHOX, TCTN1, TEP1, NCAM1,
IRGC, C14orf93, OR1A2, MMP26, FAM114A2, WASHC5, ADAM30, CCT8L2, TSBP1, FAM106A, UBQLN3, GPR31, PIWIL2, ABHD8, TRPC4AP, RALY, SSTR3, CYLC2, GSTCD, PITPNM3, GK2, SLC9A3, ASXL1, PSG4, STK16,
SPATA6L, CEACAM3, GTPBP10, TMEM59L, SOX2, FGF20, SLC35H1, FLJ11292, TAX1BP1, FLJ20712, C14ORF56, H4C4, CRB1, DEXI, HTR1D, HIF1AN, ANKMY1, IFNW1, GJA9, PDHA2, SAA3P, OCM2, TMEM39A, TAAR2, EFCC1,
LZTFL1, AKAP17A, CFAP74, AAR2, ZBTB3, CRYBA1, NF1, AKT2, HSF1, HOXB9, PRDM5, MAML3, EMX1, CARF, EPHB4, BBS9, USP22, KAT6B, GLRA1, IGF2BP2, DCLK2, LOC100505870, RPGR, KLHL28, EBNA1BP2,
USP27X, HS3ST3B1, TBX4, MAP2K7, L3MBTL1, LSM5, HCRT, RAD21, GRK4, F2RL2, RRN3P1, PPP1R13B, GFRA2, UCN, ZNF835, ZNF343, RASGRF1, NPAS3, IFT38, TFDP2, CEP290, PSG1, ZNF224, RPIA, OR7A10,
PPP4R2, CAPN10, PLA2R1, FAM182B, TUBA1C, MED31, BAIAP2L2, CHD2, UBE2I, HTR1B, EML3, MAP2K6, B3GALT5, SYT13, AGTR2, CCDC121, HDAC6, AP4E1, FBXO9, SP3P, ADRB1, NDST3, SCUBE3, SCN10A, ZNF324,
NT5M, GAPDH, GRIA4, CHRNB4, PSG3, ZNF460, KCNQ3, ACTG1, KLHL11, GRIA3, RPS16, CFAP68, TCP10L, PTPRA, PTPN12, GGPS1, ZFP37, DUSP21, CTAGE11P, PCNX2, ZNF225, TMUB2, PRDM14, TBC1D2B, NYX,
TCF7, P2RY4, UPK2, CHRM5, PBRM1, GREB1L, SH2D3C, ZNF3, PPFIA3, PHF8, GPR3, BTBD18, TSKS, TRHR, ACAP1, LINC01587, RALGAPB, ADAMTS8, CDON, ZNF510, TNR, SLC2A4, CIB2, POU2F3, SCRN3,
TRA2A, SEMA7A, KBTBD2, HOXD10, ARHGAP6, LTC4S, DVL2, ZNF440, TIMP1, HOXB8, UBR4, C10orf88, ARPIN, GOLGA6A, H4C7, ZSWIM1, NCR2, GABRQ, DMPK, PPARA, RPS6KA6, SGSM2, NR2F6, FRS3, ZBED8,
TIAL1, TSSK1B, PDCD2, GRIP1, CERNA1, ZNF780B, FAM20B, PRKAG1, GP6, ZMYM5, SCN7A, GCNT4, RBM12B-AS1, ZNF223, KLHL12, ARHGEF1, DKFZP434C153, EPB41L5, FLJ21369, ZNF287, BMAL1, TRD, PKD1L1-AS1, LY6G5C, ZHX3

Down-regulated or lower (300):
ACRV1, ACTL6B, ADAM20, ADAM5, ADAMTS13, ADCY10, ALDOAP2, ALPI, ANGPT4, ANKRD40, ANKS1B, AOC4P, ARMC7, ARPP19, ART1, ASB6, ASB7, ASMT, ASMTL-AS1, ATP5PF, AVPR2, BMP8B, BORCS8, BPNT1, BRD7P3,
BRF1, BTBD7, BTG4, BTN2A3P, BTNL2, C10orf95, CACNA1S, CACNG5, CALCR, CAPN11, CASP10, CDKL2, CELA2A, CEP164, CEP41, CFAP46, CHAT, CHMP4A, CHRND, CHRNG, CMKLR1, CNGB3, COX8A, CPA2, CRACDL,
CRYBB2, CRYGA, CTRC, CYP2A7P1, DDX54, DHRS7, DLD, DLGAP2, DMC1, DOC2B, E2F2, EFR3B, ENOPH1, ERC1, ESS2, EXD3, EXOSC1, EYA3, FAM193A, FAM224A, FAM76A, FANCA, FCN2, FETUB, FEV,
FGF23, FGF6, FKBP15, FOSL1, FOXE3, FOXL1, FOXN1, FSTL4, FZR1, GAD2, GAS8-AS1, GDF5, GEMIN7, GLP1R, GNAI3, GNAT3, GNRH2, GPR107, GPR137, GPR27, GPR50, GRIN2C, GRM2, GRM8, GSN-AS1,
GYPE, H2BC15, HACL2, HAND2, HAT1, HCRTR1, HNRNPA3P1, HOXB1, HPS1, HTR5A, HUNK, IBTK, ID2B, IFNA6, IGHG1, IGHV5-78, IKZF4, IL18BP, INCENP, INSRR, IRS4, ITFG2, IVD, KCNA2, KCNA4,
KCNB2, KCNC3, KCNK13, KDM8, KIAA0319, KIF25, KIF25-AS1, KIF26B, KIR3DX1, KLF8, KLHL1, KNL1, KRT32, KRT38, KRTAP1-3, KSR1, KTN1, L2HGDH, LETM1, LILRA5, LLGL1, LMAN1L, LOC100130741, LOC100131298, LOC100134713,
LOC79999, LPAL2, LRRC8B, MADCAM1, MAG, MAGIX, MAPK4, MATN1, MGAT5, MIA2, MINAR1, MIP, MIR600HG, MKRN7P, MMP17, MROH9, MRPL20, MRPS18C, MT2A, MTHFR, MTHFS, MTNR1A, MVD, MYCNOS, MYH13,
MYH15, MYL6, MYO7B, MYOD1, NAG18, NCAPH2, NECAB2, NKX6-1, NOC2L, NOS1, NPHP1, NPHS1, NPY2R, NR6A1, NRL, NUP54, OPRL1, OPRM1, OR12D2, OR1A1, OR1D2, OR2B6, OR2H1, OR2J2, OR52A1,
OR7C1, PACC1, PAX3, PCDH11Y, PCDHA5, PCDHB1, PDC, PDE6H, PDZD7, PHLPP2, PHTF1, PHTF2, PKD2L1, PLA2G2E, PLA2G2F, PLEKHM2, POLE, PPIA, PRAMEF12, PRDM13, PRDM4, PRKG2, PRPF38B, PSMD9, PTPRN,
PTTG2, RAB3IL1, RAB7A, RAD54L, RASSF8, RBMXL2, RCVRN, RECQL5, RER1, RFX3, RHO, RIBC2, RNH1, RPGRIP1, RPL3, RPL7A, RPS13, RPS24, RPS3A, RPS6, RPS7, RPSA, RREB1, RSPH6A, RTEL1,
SCNN1G, SDHB, SH3BP2, SHBG, SIGLEC7, SIRPB1, SLC15A1, SLC1A7, SLC25A30, SLC52A1, SLC5A5, SLC66A1, SNAPC5, SNRPA1, SPATA31C2, SREK1IP1, ST8SIA3, STRN, STX17, SURF2, SYCP1, TAPBP, TAS2R13, TAS2R7, TBX10,
TBXA2R, TCL6, TECTA, TEX13B, TIAM1, TIMELESS, TNN, TRBV10-2, TREH, TRMT61A, TUB, TUBB7P, UBC, UNC93A, USP32, WNT1, WNT8B, XYLB, YIF1B, YY2, ZIC4, ZNF197, ZNF613, ZNF668, ZNF839
